# CPC010 MCF7 24H-BRD-K86231656-10.0

Organism: Homo sapiens
Source: Enrichr library LINCS L1000 Chem Pert
Set type: genes differentially expressed after treatment with a drug or compound
Resource: https://clue.io/

Up-regulated or higher (66):
- ESR1 (estrogen receptor 1)
- ATXN1 (ataxin 1)
- C6orf62 (chromosome 6 open reading frame 62)
- ZZEF1 (zinc finger ZZ-type and EF-hand domain containing 1)
- ARPC2 (actin related protein 2/3 complex subunit 2)
- IFNA14 (interferon alpha 14)
- CAPG (capping actin protein, gelsolin like)
- MAPKAPK2 (MAPK activated protein kinase 2)
- ZSCAN12 (zinc finger and SCAN domain containing 12)
- PROS1 (protein S)
- HMBS (hydroxymethylbilane synthase)
- ZSCAN16 (zinc finger and SCAN domain containing 16)
- PPIA (peptidylprolyl isomerase A)
- CD81 (CD81 molecule)
- DGCR6L (DiGeorge syndrome critical region gene 6 like)
- CNOT4 (CCR4-NOT transcription complex subunit 4)
- ACTL7A (actin like 7A)
- ALMS1 (ALMS1 centrosome and basal body associated protein)
- CCDC177 (coiled-coil domain containing 177)
- BNC2 (basonuclin zinc finger protein 2)
- EP300 (EP300 lysine acetyltransferase)
- KCNK5 (potassium two pore domain channel subfamily K member 5)
- SPEN (spen family transcriptional repressor)
- CLN3 (CLN3 lysosomal/endosomal transmembrane protein, battenin)
- TMEM258 (transmembrane protein 258)
- CRYZ (crystallin zeta)
- ASF1B (anti-silencing function 1B histone chaperone)
- ERGIC3 (ERGIC and golgi 3)
- SYNGR3 (synaptogyrin 3)
- GNL3L (G protein nucleolar 3 like)
- SH3BP5 (SH3 domain binding protein 5)
- CDHR1 (cadherin related family member 1)
- CD40 (CD40 molecule)
- ITGA8 (integrin subunit alpha 8)
- PPIG (peptidylprolyl isomerase G)
- DDB2 (damage specific DNA binding protein 2)
- L1CAM (L1 cell adhesion molecule)
- ITGAE (integrin subunit alpha E)
- CAV2 (caveolin 2)
- APBB2 (amyloid beta precursor protein binding family B member 2)
- USP14 (ubiquitin specific peptidase 14)
- TIAM1 (TIAM Rac1 associated GEF 1)
- CD47 (CD47 molecule)
- ZYX (zyxin)
- TRIM13 (tripartite motif containing 13)
- AMDHD2 (amidohydrolase domain containing 2)
- GOLGA2 (golgin A2)
- ABCA5 (ATP binding cassette subfamily A member 5)
- F11R (F11 receptor)
- CYP3A7 (cytochrome P450 family 3 subfamily A member 7)
- PEX5L (peroxisomal biogenesis factor 5 like)
- CFLAR (CASP8 and FADD like apoptosis regulator)
- LOXL1 (lysyl oxidase like 1)
- BTBD7 (BTB domain containing 7)
- ADH5 (alcohol dehydrogenase 5 (class III), chi polypeptide)
- CLDN7 (claudin 7)
- UBQLN2 (ubiquilin 2)
- GULP1 (GULP PTB domain containing engulfment adaptor 1)
- ASAP3 (ArfGAP with SH3 domain, ankyrin repeat and PH domain 3)
- BGN (biglycan)
- PPP2R5D (protein phosphatase 2 regulatory subunit B'delta)
- MISP (mitotic spindle positioning)
- CEP43 (centrosomal protein 43)
- NR1H2 (nuclear receptor subfamily 1 group H member 2)
- APOE (apolipoprotein E)
- CASKIN2 (CASK interacting protein 2)

Down-regulated or lower (45):
CIAPIN1, GUCY1A2, DAXX, EFNB1, RETREG2, ASB8, PTPN21, GUCA2B, ACTB, ARHGEF40, FRMD4A, ITIH3, MINDY1, ODR4, WASHC3, ELSPBP1, GPX7, CHML, CDC14A, GFI1B, EIF4G1, CCND2, TFDP1, CDKL5, GTPBP4,
ABCC8, P4HA2, DEGS1, ARSB, COL5A1, IPPK, C9ORF38, AHCYL2, STAT5B, CDH18, ATP6V1D, ANKRD2, GTF2A1, FXYD3, APAF1, LAGE3, GPLD1, GAPDH, ASB1, CDYL
